Gene set: 14d RIF
Species: Rattus norvegicus
Database: Enrichr library TG GATES 2020
Set type: genes differentially expressed in rat or human cells and tissues after a compound
Resource: https://toxico.nibiohn.go.jp/english/

Genes (122):
- Abcg5 (ATP binding cassette subfamily G member 5)
- Abhd2 (abhydrolase domain containing 2, acylglycerol lipase)
- Acaca (acetyl-CoA carboxylase alpha)
- Acly (ATP citrate lyase)
- Acsl3 (acyl-CoA synthetase long-chain family member 3)
- Acsm2 (acyl-CoA synthetase medium-chain family member 2)
- Acyp1 (acylphosphatase 1)
- Adh4 (alcohol dehydrogenase 4 (class II), pi polypeptide)
- Adprm (ADP-ribose/CDP-alcohol diphosphatase, manganese-dependent)
- Agpat3 (1-acylglycerol-3-phosphate O-acyltransferase 3)
- Aig1 (androgen-induced 1)
- Akr7a3 (aldo-keto reductase family 7 member A3)
- Aldh1a1 (aldehyde dehydrogenase 1 family, member A1)
- Als2cl (ALS2 C-terminal like)
- Apoa4 (apolipoprotein A4)
- App (amyloid beta precursor protein)
- Aqp8 (aquaporin 8)
- Atxn7l1 (ataxin 7-like 1)
- Bcl2l11 (Bcl2-like 11)
- Chd1l (chromodomain helicase DNA binding protein 1-like)
- Chmp4c (charged multivesicular body protein 4C)
- Csrp1 (cysteine and glycine-rich protein 1)
- Cxcl1 (C-X-C motif chemokine ligand 1)
- Cyb561a3 (cytochrome b561 family, member A3)
- Cyfip2 (cytoplasmic FMR1 interacting protein 2)
- Cyp2j4 (cytochrome P450, family 2, subfamily j, polypeptide 4)
- Cyp3a18 (cytochrome P450, family 3, subfamily a, polypeptide 18)
- Cyp3a9 (cytochrome P450, family 3, subfamily a, polypeptide 9)
- Dcph1 (damage control phosphatase 1)
- Decr2 (2,4-dienoyl-CoA reductase 2)
- Eci1 (enoyl-CoA delta isomerase 1)
- Ect2 (epithelial cell transforming 2)
- Elovl6 (ELOVL fatty acid elongase 6)
- Epcam (epithelial cell adhesion molecule)
- Fabp5 (fatty acid binding protein 5)
- Fam149a (family with sequence similarity 149, member A)
- Fasn (fatty acid synthase)
- Fkbp3 (FKBP prolyl isomerase 3)
- Gabarapl1 (GABA type A receptor associated protein like 1)
- Gclm (glutamate cysteine ligase, modifier subunit)
- Gcnt2 (glucosaminyl (N-acetyl) transferase 2)
- Glyatl2 (glycine-N-acyltransferase-like 2)
- Gpm6a (glycoprotein m6a)
- Gpnmb (glycoprotein nmb)
- Gramd2b (GRAM domain containing 2B)
- Gsr (glutathione-disulfide reductase)
- Gsta3 (glutathione S-transferase alpha 3)
- H6pd (hexose-6-phosphate dehydrogenase (glucose 1-dehydrogenase))
- Hace1 (HECT domain and ankyrin repeat containing, E3 ubiquitin protein ligase 1)
- Hsdl1 (hydroxysteroid dehydrogenase like 1)
- Hsdl2 (hydroxysteroid dehydrogenase like 2)
- Idi1 (isopentenyl-diphosphate delta isomerase 1)
- Ildr2 (immunoglobulin-like domain containing receptor 2)
- Klf6 (KLF transcription factor 6)
- Lilra5 (leukocyte immunoglobulin like receptor A5)
- LOC102550246 (uncharacterized LOC102550246)
- LOC102554026 (uncharacterized LOC102554026)
- LOC501038
- Ltc4s (leukotriene C4 synthase)
- Mafb (MAF bZIP transcription factor B)
- Mbnl1 (muscleblind-like splicing regulator 1)
- Mettl15 (methyltransferase 15, mitochondrial 12S rRNA N4-cytidine)
- METTL7A1
- Nfe2 (nuclear factor, erythroid 2)
- Nfia (nuclear factor I/A)
- Nif3l1 (NGG1 interacting factor 3 like 1)
- Nim1k (NIM1 serine/threonine protein kinase)
- Nqo1 (NAD(P)H quinone dehydrogenase 1)
- Nr1i3 (nuclear receptor subfamily 1, group I, member 3)
- Nr5a2 (nuclear receptor subfamily 5, group A, member 2)
- Otub2 (OTU deubiquitinase, ubiquitin aldehyde binding 2)
- Pals2 (protein associated with LIN7 2, MAGUK p55 family member)
- Pard3 (par-3 family cell polarity regulator)
- Parm1 (prostate androgen-regulated mucin-like protein 1)
- Pcmtd2 (protein-L-isoaspartate (D-aspartate) O-methyltransferase domain containing 2)
- Pcp4l1 (Purkinje cell protein 4-like 1)
- Pdp2 (pyruvate dehydrogenase phosphatase catalytic subunit 2)
- Pklr (pyruvate kinase L/R)
- Pla2g12a (phospholipase A2, group XIIA)
- Plin2 (perilipin 2)
- Pnpla3 (patatin like domain 3, 1-acylglycerol-3-phosphate O-acyltransferase)
- Poteml2 (POTE ankyrin domain family member M like 2)
- Ppp2r1b (protein phosphatase 2 scaffold subunit A beta)
- Prps2 (phosphoribosyl pyrophosphate synthetase 2)
- Rbm39 (RNA binding motif protein 39)
- Rbp7 (retinol binding protein 7)
- RGD1559600 (RGD1559600)
- Ripk2 (receptor-interacting serine-threonine kinase 2)
- RT1-CE1 (RT1 class I, locus1)
- RT1-CE16 (RT1 class I, locus CE16)
- Rt1-ec2 (RT1 class Ib, locus EC2)
- RT1-T24-4 (RT1 class I, locus T24, gene 4)
- Rufy3 (RUN and FYVE domain containing 3)
- S100a9 (S100 calcium binding protein A9)
- Sbspon (somatomedin B and thrombospondin, type 1 domain containing)
- Scd (stearoyl-CoA desaturase)
- Sh3bgrl (SH3 domain binding glutamate rich protein like)
- Slc17a3 (solute carrier family 17 member 3)
- Slc25a45 (solute carrier family 25, member 45)
- Slc45a4 (solute carrier family 45, member 4)
- Slco1a4 (solute carrier organic anion transporter family, member 1a4)
- Smc2 (structural maintenance of chromosomes 2)
- Smim1 (small integral membrane protein 1 (Vel blood group))
- Sox4 (SRY-box transcription factor 4)
- Sqor (sulfide quinone oxidoreductase)
- Sri (sorcin)
- Stambpl1 (STAM binding protein-like 1)
- Stx2 (syntaxin 2)
- Sult2a6 (sulfotransferase family 2A, dehydroepiandrosterone (DHEA)-preferring, member 6)
- Syap1 (synapse associated protein 1)
- Thrsp (thyroid hormone responsive)
- Tkfc (triokinase and FMN cyclase)
- Tor3a (torsin family 3, member A)
- Tspan8 (tetraspanin 8)
- Ube2d1 (ubiquitin-conjugating enzyme E2D 1)
- Ugt2a1 (UDP glucuronosyltransferase family 2 member A1)
- Ugt2b1 (UDP glucuronosyltransferase 2 family, polypeptide B1)
- Urad (ureidoimidazoline (2-oxo-4-hydroxy-4-carboxy-5-) decarboxylase)
- Usp46 (ubiquitin specific peptidase 46)
- Vnn1 (vanin 1)
- Ywhaq-ps1 (tyrosine 3-monooxygenase/tryptophan 5-monooxygenase activation protein, theta, pseudogene 1)
- Zdhhc2 (zDHHC palmitoyltransferase 2)
